# CRCGN017_MCF10A.TP53.M_24H:M20

Organism: Homo sapiens
Source: Harmonizome dataset Carcinogenome Chemical Perturbation Carcinogenicity Signatures
Set type: small molecule perturbation
Association: gene-small molecule perturbation associations by differential expression of gene following small molecule perturbation
Measurement: gene expression by L1000 assay

penicillin-v-potassium 33.64 um perturbation at 24 h in MCF10A.TP53.M (Carcinogenome)

Increased expression (18):
- MAMLD1 (mastermind like domain containing 1)
- RELB (RELB proto-oncogene, NF-kB subunit)
- ADO (2-aminoethanethiol dioxygenase)
- FGFR4 (fibroblast growth factor receptor 4)
- GARRE1 (granule associated Rac and RHOG effector 1)
- AGR2 (anterior gradient 2, protein disulphide isomerase family member)
- NRBF2 (nuclear receptor binding factor 2)
- GRB10 (growth factor receptor bound protein 10)
- GNA15 (G protein subunit alpha 15)
- YTHDF1 (YTH N6-methyladenosine RNA binding protein F1)
- PDZK1 (PDZ domain containing 1)
- GSPT2 (G1 to S phase transition 2)
- TRAPPC13 (trafficking protein particle complex subunit 13)
- SYNPO2L (synaptopodin 2 like)
- CD37 (CD37 molecule)
- MTM1 (myotubularin 1)
- GFPT2 (glutamine--fructose-6-phosphate transaminase 2)
- CHN1 (chimerin 1)

Decreased expression (16):
- IARS2 (isoleucyl-tRNA synthetase 2, mitochondrial)
- GADD45B (growth arrest and DNA damage inducible beta)
- TXNDC9 (thioredoxin domain containing 9)
- G3BP1 (G3BP stress granule assembly factor 1)
- UNC50 (unc-50 inner nuclear membrane RNA binding protein)
- CNNM3 (cyclin and CBS domain divalent metal cation transport mediator 3)
- GPBP1L1 (GC-rich promoter binding protein 1 like 1)
- SRP9 (signal recognition particle 9)
- TMEM14B (transmembrane protein 14B)
- HMGCR (3-hydroxy-3-methylglutaryl-CoA reductase)
- TMEM131 (transmembrane protein 131)
- CXCL14 (C-X-C motif chemokine ligand 14)
- COX5B (cytochrome c oxidase subunit 5B)
- PIH1D1 (PIH1 domain containing 1)
- KCNK1 (potassium two pore domain channel subfamily K member 1)
- GBE1 (1,4-alpha-glucan branching enzyme 1)
